Set: LJP005 HS578T 3H-barasertib-0.37
Species: Homo sapiens
Database: Enrichr library LINCS L1000 Chem Pert
Set type: genes differentially expressed after treatment with a drug or compound
Resource: https://clue.io/

Up-regulated or higher (46):
- ADH1B (alcohol dehydrogenase 1B (class I), beta polypeptide)
- ALDH1A2 (aldehyde dehydrogenase 1 family member A2)
- ASS1 (argininosuccinate synthase 1)
- CLCA1 (chloride channel accessory 1)
- CLMN (calmin)
- CREG1 (cellular repressor of E1A stimulated genes 1)
- CRIP1 (cysteine rich protein 1)
- DEPTOR (DEP domain containing MTOR interacting protein)
- DNAJC12 (DnaJ heat shock protein family (Hsp40) member C12)
- DSG2 (desmoglein 2)
- DUSP2 (dual specificity phosphatase 2)
- EFHD1 (EF-hand domain family member D1)
- EIF1AY (eukaryotic translation initiation factor 1A Y-linked)
- EMX2 (empty spiracles homeobox 2)
- ETNPPL (ethanolamine-phosphate phospho-lyase)
- FCGBP (Fc gamma binding protein)
- FGFR2 (fibroblast growth factor receptor 2)
- GEM (GTP binding protein overexpressed in skeletal muscle)
- GOLGA8A (golgin A8 family member A)
- GPER1 (G protein-coupled estrogen receptor 1)
- GULP1 (GULP PTB domain containing engulfment adaptor 1)
- HPGD (15-hydroxyprostaglandin dehydrogenase)
- HSP90B1 (heat shock protein 90 beta family member 1)
- KDM5D (lysine demethylase 5D)
- KYNU (kynureninase)
- LDOC1 (LDOC1 regulator of NFKB signaling)
- LPIN1 (lipin 1)
- LTBP1 (latent transforming growth factor beta binding protein 1)
- MCL1 (MCL1 apoptosis regulator, BCL2 family member)
- MLPH (melanophilin)
- MT1F (metallothionein 1F)
- MT1G (metallothionein 1G)
- MT1X (metallothionein 1X)
- MTSS1 (MTSS I-BAR domain containing 1)
- NOTCH2NLA (notch 2 N-terminal like A)
- PLA2G2A (phospholipase A2 group IIA)
- PLTP (phospholipid transfer protein)
- PTGER4 (prostaglandin E receptor 4)
- RAD9A (RAD9 checkpoint clamp component A)
- STK26 (serine/threonine kinase 26)
- TBX2 (T-box transcription factor 2)
- TCN1 (transcobalamin 1)
- TMEM47 (transmembrane protein 47)
- TNC (tenascin C)
- UBQLN2 (ubiquilin 2)
- UGT2B15 (UDP glucuronosyltransferase family 2 member B15)

Down-regulated or lower (41):
IGFBP6, C6orf62, MEF2C, H4C3, EIF5A, BCAT1, DPYSL3, CD58, TCF4, SPOCK1, DLK1, SPARCL1, CKS2, IGFBP5, MYBPC1, LPAR6, FIS1, RTN2, MXRA7, NEB, MYL6B, ADRB2, NGRN, CD55, FBXO21,
MGP, CCL20, STAR, MDK, SPP1, AKAP12, TBC1D9, IFI27, RGS5, VWF, TUBB6, FILIP1L, ITFG1, ANXA3, ATP9A, CAV2
